Organism: Homo sapiens
Source: Enrichr library LINCS L1000 Chem Pert Consensus Sigs
Set type: genes differentially expressed after treatment with a drug or compound
Resource: https://maayanlab.cloud/sigcom-lincs/#/Download

Up-regulated or higher (249):
ABCC10 PLXNB2 COG2 CRTC3 SELENOP HK2 MTA1 DSP CHST12 TCF20 PAXIP1 GNA11 PPP6R2 GCLC CCNB2 KANK2 PGGHG MCM3 CENPE DEPP1 CPVL CD14 TPSAB1 MRPL12 NUSAP1
FAM3C TRAF5 BAD TBCD FASN TSPAN4 DENND4B GRAMD4 MAGEA3 TGM2 CD320 KDM7A TGFB1 CUX1 NRN1 PUDP STC1 TOP2A STK26 MUC1 GSTM3 UCP2 TMEM176B RNF6 FABP6
CCL19 CTBP2 NUMA1 RPS6KA5 MBTPS1 TRIO PFKM MARCKSL1 MLPH AKAP9 CYB5R3 S100A14 PROM1 TPCN1 GATA6 EML3 ZMYM2 CP RHOBTB3 ATP13A3 COL4A5 GPX3 SASH3 TYMS DLD
FEM1B GABBR1 LAMB1 S100A4 MAGEA6 SUPT16H ADARB1 PLA2G2A SPINK2 KIAA0232 PLTP FAM8A1 PACSIN2 CCNG2 GLUL NBPF10 SDC3 HELZ TBL1X PPFIA1 TMEM158 BST2 CXCL9 CLU PYGL
LMNB2 NFKBIE ABCD3 UBR2 ANKRD36 PCSK1 CITED2 PODXL MMP1 TPSB2 AAMDC PEX11A BRD4 STX3 ADGRE2 DNAL4 CKB LRP5 NAA15 FXYD1 ATP2A3 NR2F2 PGAM1 UBE2S CCS
CXCL13 DAPK1 CDC42EP4 HSPB8 CA12 RARRES1 GSE1 LEF1 SH3BP4 MEIS1 DNMT1 LRBA CD81 ASPH E2F2 NOTCH1 INPPL1 DMXL2 CAPN1 CBX6 SERPING1 HERC1 SUN1 STX1A SPINK4
KRT19 LGALS2 TRRAP CREB1 CYTH1 TSPAN12 SSBP2 RESF1 MTCL1 KRT18 PAEP PMP22 AKT1 C1QB TOX3 PANK3 SLC26A2 HES1 EFHD2 DDX39A DCAF6 FIS1 NUPR1 STK25 VEGFA
DGCR2 CNPY3 MS4A6A REPIN1 NOTCH2NLA EHBP1 ABCA1 WASL PERP KMT5B DICER1 NNMT ZMIZ1 PRR5 BEX3 C2CD5 STEAP3 CELF1 ARID1A CST4 CLDN7 KAZN HMGXB4 SECTM1 LY6E
KDM6A NAMPT SEC24B APOD PAX6 MAP7 CSNK1E ADCY1 MLXIP RAMP1 TBC1D16 RXRA THAP11 INPP5A PRC1 NOTCH2 C1QA RND3 SLC29A1 IGFBP2 SLC37A4 NDRG1 BAHCC1 HOXB2 CBS
EHBP1L1 LUC7L3 BNIP3 PRKAR2B HMOX1 ESPL1 PIAS3 EIF4G1 MB PPP1R1A FXYD3 ADM NARF PMM1 GCG SOCS1 GTSE1 VPS13C CCDC86 KLF13 EPPK1 SIDT2 TLE2 CHST2

Down-regulated or lower (243):
ARG1, FZD6, PCNA, MAL, HAL, COL8A1, DOK5, OAS2, ARAP2, TPK1, FGF13, GMFG, PLP1, FHOD3, SLC1A4, ANOS1, MAP1LC3B, FKBP14, RNH1, LAMP3, KRT5, CA2, PDE4B, YPEL5, MT1HL1,
DNAJC6, NEFH, PPEF1, CRABP1, CD74, COL11A1, CSGALNACT1, CLDN10, ASS1, KCNJ15, PPARG, CMPK1, IL15, SYNM, KRT1, ADRB2, HOPX, PLN, EVI2A, HOXD1, PCSK1N, S100A8, A2M, ZFP36, AQP1,
ACOT9, TXNDC9, ATP6V1G1, ACAT2, PDE4D, CXCL5, PSAT1, GLIPR1, BCAT1, TXNL1, HPD, CREM, RPS27L, CD40, TP63, HSPA2, BTG3, CIAO3, GPC4, NEBL, VAMP8, COL17A1, FABP4, PLLP, SCGB2A2,
MT1H, KCNJ2, CADM1, ALB, TM4SF4, SEC61B, MPPED2, ANXA1, MRPL18, MGST3, FOSB, SIK1, CDKN1A, ACTA2, EGF, SCUBE2, MEF2C, ENPP4, EIF2S1, DDX3Y, MYLK, IFIT1, CLIC5, ADAM12, KRT15,
MS4A3, MALT1, ACD, ATF3, TRIM29, TF, SLC39A8, KLRB1, COPZ2, XRCC4, ENTPD1, SLCO3A1, LITAF, POLR2K, GPM6B, SLIRP, IFRD2, PRTN3, TGFBR2, CALML3, PRKCQ, PRKCH, LAMC2, DEFB1, RPP38,
UMOD, KDM5D, POSTN, PPP1R16B, RAB21, TAC1, COX7A2, MED6, CX3CL1, SFRP4, UQCRH, XBP1, NPTX2, MYBPC1, BHLHE41, SPCS1, NAP1L2, DEPTOR, ISG15, NUDT21, DSG1, BLNK, HERC6, TYRP1, SPARC,
SRPRB, SPINK5, CANX, ABCB1, KRT14, PLGRKT, AREG, LPL, GPC3, ZFP36L2, POPDC3, RPA3, GOLT1B, IFI27, FBXO11, SDC1, TWIST1, CLDN8, ESR1, STEAP1, EGFL6, TPBG, AGTPBP1, STAC, SCGB1D2,
CRYBG1, CD200, TCEA1, GGH, CXCL8, RCAN1, COX7B, VSNL1, DLK1, HSPA13, ELANE, SNAPC1, PRPF4, BBOX1, ABCG2, NTRK2, MRPS16, CXCL2, IFI44, SRGN, ERP44, EIF1AY, FGF1, EAF2, MFAP3L,
THBS2, CDC42, ROBO1, ALCAM, FERMT1, SLC12A2, FLG, BCL2A1, GPX7, TOMM34, MT2A, SERINC3, TMEM59, DAXX, PADI2, SELE, ATP5PD, CXCL3, STAR, ERG, PIEZO2, MT1E, DHRS2, HBB, HERPUD1,
PUF60, FGFR2, CXCL14, SPP1, WIF1, CX3CR1, NMI, PPP1R13B, IFIT5, ADI1, FGFR1, HERC5, IFIT3, RAB11FIP1, SEL1L, RAP1B, MX1, HSPA1A

Gene list: DPCPX
